Organism: Homo sapiens
Source: ChEA3 benchmark signatures
Content: genes that go down after a single transcription factor is knocked out, knocked down or overexpressed (GEO study)

Genes (280):
XRCC5, LDHA, MPRIP, LAD1, PMEPA1, SERF2, MT-ND5, ACSL5, SULF2, KLK6, TPX2, EZR, MCM3, RMRP, CEACAM6, CYB5B, RPL8, ARHGAP23, CRABP2, TUBB2A, RBM8A, HMGN1, ACTB, RPL36AL, UBC,
TPI1, KRT7, SET, CAV1, ILF3, RBMX, CCND1, MELTF, RPL4, LMNB1, BSG, KPNA2, MYL6, MT-ND2, RPL19, ITGB2, PKM, EPHA2, SERBP1, MT-ND1, HHLA1, NOP56, RPL18A, RRM2, GNAS,
HMGB2, RPS29, RPS4X, RBM3, RPS24, CDC6, TM4SF1, IGFBP3, ANXA3, FOSL1, JAG1, NPM1, SRSF1, UNC13D, RPL23, LAMA5, YWHAB, IQGAP3, PSMA4, RPLP1, RPL37A, EPB41L1, MAL2, RPS18, KIF20A,
LRRK1, CCBE1, RPL12, UBA52, HNRNPA1, H3-3B, NCAPD3, PNN, MYOF, HNRNPL, GABRP, H3-3A, EIF5A, CCNB1, PPP1R14B, THBS1, ANO1, WDR90, MT-ND6, HNRNPU, HNRNPAB, KRT19, SRSF2, YBX1, RPS20,
SMC4, BTN3A3, RPS16, HMGN2, LAMA4, HNRNPA3, HNRNPD, PCNA, SFPQ, RPS2, SPINT2, RPL41, ACTN4, TACSTD2, RPS7, ATP5F1E, TMPO, RPS23, PLAAT4, PGAM4, ZWINT, EFEMP1, DKK1, RPL30, CALR,
KIF23, S100A10, NUCLEOLIN, PLEC, TRA2B, NASP, GAPDH, ITGB4, TUBB4B, JPT1, LMNB2, TPM3, TXN, ENO1, CDC20, PAICS, PFN1, JUP, SSRP1, RPL18, EVPL, FER1L4, HDAC1, HNRNPK, VMP1,
TUBA1B, BZW1, ACTG1, IGFBP6, SUPT16H, UBB, COTL1, RPL7A, UBE2C, RPL32, PPIA, RPSA, PSMA3, PSMB3, TGM2, STC2, PTTG1IP, TUBA1C, RPS6, SNX5, MAT2A, RAN, KRT81, BANF1, MKI67,
ADAM19, KRT18, KIF11, UBE2S, POLE, PDIA3, PDLIM1, PSME1, ELF3, RACK1, TNFAIP2, PPIB, PFN2, RPS3, HNRNPA2B1, PSMC3, TACC3, TNS4, CCT5, RPS21, PSMB4, CCT3, CAPNS1, TOP2A, HNRNPH1,
CENPF, MACROH2A1, PSMB1, PLAT, MYBL2, FAU, PRC1, RPLP0, MUC4, DDX39B, ANP32A, CSE1L, PA2G4, FLNB, LMNA, PLK2, NME2, TRIM28, RPL6, EGR1, SNRPB, NCEH1, RPS17, MCM4, TMSB10,
RPL37, ANXA10, KRT8, LASP1, LAMC2, PABPN1, RPS19, CFL1, ANKRD1, PTMA, RPL27, MT-CYB, MUC1, FGFBP1, FANCI, RNASE12, EMP1, FUS, YWHAZ, RPL5, PADI1, DDX5, HNRNPC, HMGA1, NUCKS1,
NSD2, RPL35, PSME2, ANXA2, DRAP1, CLIC1, RSL24D1, RPS14, PDXK, SRSF3, HMGB1, ALDOA, ANLN, STMN1, NUSAP1, SH3BGRL3, S100A6, GSTP1, KLK10, PTBP1, ABI3BP, CALM3, AXL, CCDC85B, PLAAT3,
H2AZ1, S100A11, EPS8L2, GPRC5A, KIFC1

Experiment: KLF5 KO CFPAC1 HUMAN GSE64558 RNASEQ DOWN
